Cell-essential genes in CJM
Homo sapiens, BioGRID ORCS

To identify gene hits at an FDR < 0.05, ORCS estimated FDRs for the CERES Avana dataset using customized gold-standard positive and negative sets of genes. The custom positive set included genes essential in at least 90% of cell lines in both the CERES Avana dataset (PMID:29083409) and the 10 lines included in Bertomeu et al. (PMID:29038160). The custom negative set included genes essential in zero cell lines from one of the two datasets and in <=10% of the other dataset.

Cells: CJM (Melanoma Cell Line)
Setup: Timecourse, 21 Days
Phenotype: cell proliferation
Library: Avana (CRISPRn, knockout, Cas9)
Format: Pool, negative selection
Genes scored: 17670
Analysis: CERES
Hit criterion: Score.2 (FDR) < 0.05
Study: Meyers RM (2017), PMID 29083409

Hits (2067):
RAN, RPL12, BUB3, MYC, WEE1, FARSB, EEF2, NIP7, GINS2, POLR2L, TBC1D3C, WDR82, LSM2, SARS1, PSMD7, SNRPD1, PCNA, VPS25, RPL9, PSMB3, PAFAH1B1, SS18L2, PLK1, FAU, TRMT112,
YRDC, THAP1, RPS11, RNGTT, DPAGT1, POLR1C, PSMB6, POLR3A, RNPC3, SBDS, KPNB1, POLR2J, KIF11, NCBP2, TXNL4A, DBR1, RUVBL1, CCT3, SF3B4, SNRPD2, ATP6V0C, RPS9, RPL8, PSMD14, RPL27,
CCT4, RPL23, UTP4, SPC24, SNRPA1, CHAF1B, DDB1, NEDD8, MASTL, XAB2, RPS20, PSMA1, DUT, POLR3B, CHMP6, POLR2I, NEDD1, NUDT21, WDR18, CDC123, DYNLRB1, AIRIM, RACK1, YARS1, SF3A1,
DNAJC17, PSMB4, ANKLE2, PRELID1, PWP2, PSMG4, NELFB, SNRPB, RPS29, RFC3, AFG2B, SNRPF, MARS2, ZNHIT2, RPP21, TIMM10, SNRNP200, PELP1, RPL10A, CDK1, PDCD11, DTL, HAUS1, CDC23, ANAPC11,
UTP15, POLR2B, PPWD1, RPL4, PPP2R1A, TOP2A, ARMC7, VARS1, PSMB5, POP5, RRM2, RPL11, CDC20, RSL24D1, OSGEP, CENPW, TARS1, CDK7, TSR1, TRIAP1, DAD1, COPS6, TAMM41, DHX37, RRM1,
POLR3H, EIF3A, U2AF2, PHF5A, AARS1, PRPF19, PSMA6, CDC27, PRPF38B, ATP1A1, RPL18, URB1, GUK1, KIF23, XPO1, ZMAT2, NUP43, MRPL33, PSMA7, RPL37, DONSON, PRKRA, PSMD4, SNRPE, CPSF4,
TIMELESS, NCAPG, MMS22L, CIAO2B, GPN1, COPB1, MED11, WDR77, ALDOA, YKT6, SUPT6H, YARS2, CDC5L, NOP56, LUC7L3, LRR1, POLR2E, SRSF7, SEC61A1, POLR2A, PUF60, CHEK1, SF3B5, PFDN2, RFC2,
ZPR1, ESPL1, HNRNPK, CDCA8, XRCC6, SMU1, ATP6V0B, CFAP298, ATP6V1F, MRPL21, GINS1, EIF3B, WDR75, DDX47, LONP1, SMC2, POLR3K, RPS19, ATP6V1B2, EIF3CL, PCBP2, WDR43, MCM5, TINF2, PSMA3,
MED8, LYRM4, COPA, CDC45, CDC16, ELL, POLD3, EMC3, TRAPPC1, CPSF1, PRC1, TBC1D3H, PGD, SAE1, DHPS, BUD31, MED30, DCTN5, RPL32, SUPT5H, POLR2D, PRPF31, RPS15A, TOMM22, EIF4A1,
ETF1, DHX8, ARL2, TUBB, U2AF1, EIF2S1, SFPQ, TRRAP, PSMD6, MAK16, GTF2B, CHD4, CENATAC, SOD1, RPS13, IMP4, CIAO3, SDE2, NOL10, DDX49, PFDN6, SLC39A7, PRPF8, ELP5, RPL24,
RPL7, CLNS1A, ECD, RABGGTB, SRSF2, RPL3, IMP3, TUBGCP2, SNRNP25, INTS11, VCP, RPA1, RUVBL2, TBCB, DTYMK, BRF2, ATP6V1G1, DDX10, DDX55, WNK1, NUP93, HEATR1, RPL5, SF1, KIF18A,
MRPL4, RPL37A, PAK1IP1, WDR5, TCP1, RPS16, EXOSC8, EARS2, RBM8A, GTF2A2, RPS28, TTC27, DHX15, RBM25, MDN1, RPP40, COPE, NUF2, NMT1, ELP3, METTL16, HYOU1, AURKB, RPAP1, VHL,
RPL38, UBTF, GGPS1, NARS1, MCM2, TARS2, UBL5, WBP11, KARS1, PDCD2, PPA1, DYNC1H1, EIF3G, CRNKL1, SRBD1, BUD23, SSU72, EXOSC6, RBM22, MRPL57, PDRG1, RPS25, CDAN1, CSNK2B, RPL35,
TAF1C, RPS3, BIRC5, DDX41, H3C15, RPL19, RRP12, RPLP0, COPB2, GSPT1, CHMP2A, SYS1, SMG6, POLE2, TAF6, SRP14, SRSF3, RRS1, ARIH1, PMPCA, RPL27A, CHERP, WDR7, RPP30, NFS1,
RPS6, PPP1R12A, SUPV3L1, TXN, DDX54, SNAPC1, SF3B3, ELP1, PPP1R2, NDC80, ALG11, SNAPC3, CLTC, ELP6, LSM8, ATP6V1A, EIF3E, MTREX, HNRNPM, PTPN23, RACGAP1, BYSL, EIF3I, CNOT3, RAD21,
CMTR1, PSMA2, MIS18A, WDR74, PSMC3, MAD2L2, CKAP5, ISCU, SAP30BP, ORC6, POLR2C, HNRNPC, UBE2M, LETM1, SEPSECS, SF3A2, FEN1, HAUS5, GTF2H4, ALG1, RBBP4, MED17, RPS8, DDX56, RPL26,
RPLP2, SPC25, STARD7, ACTL6A, UPF1, MVK, KRR1, MTBP, QARS1, NACA, RPL14, MCM7, NOP58, PSMA5, ALG2, NOP9, PMF1, WDR55, PSMD13, MED26, IARS1, ANAPC4, CIAO1, DCTN6, EIF5,
SF3B1, PPIL4, RPL13, NUS1, PSMD12, PAXBP1, SNRNP70, SNRNP27, MRPS21, MTOR, PMPCB, GPN2, CDC37, NCBP1, PRPF38A, EPRS1, GTPBP4, EXOSC4, USP36, TRNT1, PSMD3, CUL1, NSF, TERF2, DNM2,
SMARCB1, COPS3, RPL36, ZBTB11, RPN1, CENPK, HDAC3, SNAPC2, ILF3, GEMIN5, ATP2A2, CENPN, EEF1A1, HSPE1, VMA22, PCF11, KTI12, MMS19, CLP1, SRP54, CCNA2, YJU2, CNIH4, HNRNPH1, SEC13,
EXOSC2, PPP4C, TPT1, RAE1, TRAPPC4, FCF1, DHX33, CDCA5, NOP10, SMC3, UBE2N, SSRP1, SPOUT1, CDK9, WDR12, PSMD1, NOC4L, EFL1, TEN1, SMN2, EIF1AD, RMP64, ELOB, TRAPPC3, NOP2,
NOL7, NUP85, GINS3, CDIPT, VPS51, PPP1R10, FBL, PPP6C, TIMM13, KANSL3, ELAC2, CAPZB, CHAF1A, CRCP, HNRNPU, PRMT1, PRPF6, MNAT1, BUB1B, NMD3, HMGCS1, UBA2, SAP18, COPS5, TOP3A,
RPS17, RTCB, ABCF1, DPH3, RPS12, RPAIN, SNRPC, NUDC, DDX18, ZMAT5, LTO1, PSMC2, TTI1, RSL1D1, RIOK1, ECT2, GPN3, SHQ1, RPL31, LSM7, RCC1, GTF3A, KIN, PSMC5, DDX19A,
PSMA4, CCT2, SEH1L, TPX2, UBE2I, NAE1, TOMM40, PHB2, HSPA9, CHMP5, MRPL27, SENP6, ERH, THOC7, CTDP1, SYF2, NAA15, COG3, CTU2, HAUS3, CIAPIN1, INTS1, INTS3, NCAPG2, CRKL,
POLR1B, RABGGTA, EMC7, CARS1, URM1, MOCS3, MRPS23, RBM39, TMED7, XRN2, ISY1, UTP20, NCAPD3, HARS1, PHB1, PRELID3B, TNPO3, CWC22, PRPF4, CHCHD4, DHDDS, EIF4A3, HSPD1, PAM16, KDM8,
POLR2K, SEPHS2, POLR1A, RPL6, CDT1, TONSL, GMPPB, MPHOSPH10, EMC1, CACTIN, INTS4, DDX42, SASS6, SLC7A6OS, EEF1G, ACTR2, ARCN1, COPZ1, GARS1, NIFK, TRAPPC8, CDC7, HINFP, DNAJC11, NVL,
PFDN1, MRPS11, CPSF2, ACTR1A, UPF2, ADAT2, NUP133, NSMCE3, RPS14, CTCF, NOP14, AARS2, SNAPC5, POLD1, NOP16, SGO1, SF3A3, RAB6A, DDX21, MED4, DNAAF10, SYMPK, RPL17, NRDE2, PPAN,
AURKA, SPCS2, H2BC11, CCDC86, NOL9, PRIM1, IPO9, EIF2B1, TANGO6, GEMIN4, BORA, ESF1, SMG1, RBM48, GAPDH, PFN1, WDR46, GNL2, EFTUD2, COPS8, MTPAP, FDXR, RPIA, PRPF40A, TAF5,
NPAT, TBCC, NUP153, RBBP5, TSEN54, DDX23, CDC6, POLR3C, PGAM1, OIP5, RPA3, STRAP, EIF2B4, RPP14, ROMO1, ADSL, EIF2B2, AHCTF1, FIP1L1, DARS1, SNW1, HSPA5, BOP1, PPP1R11, KATNB1,
COPG1, ILF2, NOL6, FNTB, RRN3, PES1, SNU13, RIC1, ACTR6, TMA16, TRAIP, RPS27A, EXOSC10, FBXO5, SMG5, PKM, MAT2A, SNRNP35, MRPL38, RPS15, POP7, MRPL18, MRPS5, RFT1, TICRR,
ANAPC2, PCBP1, LRPPRC, TPI1, EIF6, ZNF830, PSMB2, CMPK1, IPO7, MRPS6, POLR3E, URI1, MRPL39, RPS18, PPP2CA, C19orf53, CSTF1, SUGT1, USP5, ABCE1, PELO, RNMT, RPSA, EXOSC5, PKMYT1,
TBL3, RPL7A, MRPL53, INTS9, WDR4, FMC1-LUC7L2, NCAPH2, PSMD11, RAD9A, MRPL49, MRPS35, NOC3L, NHP2, ERCC2, NAPA, MRPL43, BRIX1, POLE, GTF2E1, PLK4, TUBG1, NSA2, METTL14, HJURP, NAPG,
PGS1, SBNO1, POLR2G, ZNF574, PSMG3, ST20-MTHFS, WDR3, GTF3C6, NPLOC4, DCTN2, MARS1, IARS2, INTS5, THOC5, RPS23, GINS4, H2BC13, CPSF6, PIK3C3, COASY, NOB1, BUD13, EIF3D, PYROXD1, RAD51D,
POLR3F, XRCC5, EIF5A, SETD1A, TPR, DMAP1, WDHD1, MVD, XRCC3, NCAPH, MRPL16, GET1, GADD45GIP1, RPS27, NCAPD2, PCID2, ANAPC13, GRPEL1, BRF1, KRI1, RTTN, TOMM20, BANF1, SEM1, NLE1,
DYNC1I2, NUP88, VMP1, SF3B2, FARSA, ACTR8, THOC3, EIF2B3, TARDBP, TELO2, TAF1D, CDC42, PTPA, LARS2, RPL23A, INCENP, FXN, RBBP6, TIMM23, UBR4, PTCD3, NRBP1, SRP72, ICE2, AP2S1,
SNRPD3, RPL18A, PNPT1, CCNB1, RBBP8, LSM3, FARS2, TBCA, DENR, KAT8, DDX51, SACM1L, POLR1F, NUTF2, UBE2C, NFYC, ZNF207, RPS24, RFC5, PSMC4, CHORDC1, SNIP1, YEATS4, PDAP1, HAUS6,
POLR2F, PRMT5, SMNDC1, POLR1H, IPO11, GRWD1, ZBTB35, PREB, FOXD4, CENPA, CSE1L, PPP1R8, HSPA14, ALG14, TBCD, COPS4, GEMIN7, BRD4, EIF3H, PAF1, POLD2, SRP68, GGTLC2, RPL15, YEATS2,
POLR1E, ENO1, ZNHIT3, RPL7L1, SNUPN, SMC4, MRPS9, SKIC8, THOC1, MRPS24, PLA2G10, RPE, RARS2, NSMCE1, LSM6, SRRM1, MRPS27, DR1, RANGAP1, BANP, SMARCE1, SNRPG, WARS1, SRSF11, LSM4,
IK, UTP3, MRPL10, MCM3AP, VMA12, DDOST, MCM6, RPA2, ANKRD49, IPO13, FBXO42, EXOSC7, PABPC1, CHMP3, MRPL34, SART1, TSEN34, RBM17, ELP2, MRPL41, SGF29, AK6, UBA3, PARN, EBNA1BP2,
GPS1, POLA2, MRPL14, SUMO2, PRPF3, ERAL1, PSMG1, RRP7A, GTF2F2, DNAJC8, TUT1, CHMP7, TOPBP1, RBM19, TLN1, RPS19BP1, LAMTOR2, NAA20, ZCRB1, SNAP23, CEP131, QRSL1, TAF8, TAF1B, PMM2,
CHCHD1, SARS2, SPCS3, OTOP1, MYH9, POLG2, RPS3A, TMED2, TFB2M, CCDC59, MRPL32, TMEM258, GMPS, TUBB4B, CCDC51, LTV1, RRP15, TWNK, SLU7, RPL34, ANAPC15, ACTR10, NUCLEOLIN, XPO5, RGPD6,
TUBGCP4, TRAPPC11, CEP43, PSMC6, EIF3L, U2SURP, MRTO4, SIN3A, ESS2, PWP1, SON, AFG2A, PSMB1, TFIP11, MED22, ABT1, UFM1, HYPK, MED6, RBM14, SF3B6, NOL12, CINP, EAF1, HARS2,
TIMM44, METTL1, SNF8, BMS1, KRABD5, PSMD2, INTS7, DDX27, NUBP1, EIF4G2, SCFD1, GEMIN6, NUP205, NDOR1, GTF2A1, UBA5, NAA50, MCM4, SKA3, MRPL35, NAT10, DDX59, DNAJA3, CWF19L2, TSG101,
MRPL17, RBM28, BCAR1, ZC3H18, TP63, MIS18BP1, RAD51, CCDC174, USPL1, RPL22L1, POLRMT, TFAM, CCT5, MED18, POLR2H, DSN1, ZNHIT6, COPS2, CCT8, CEBPZ, RPAP3, REV3L, NOM1, NUP62, DOHH,
HAUS8, WDR24, VARS2, HIRA, EIF4G1, TSEN2, MRPL20, GPI, MRPS14, DHX16, SUPT16H, MED9, H2BC4, CFAP20, SSBP1, VPS13D, NOL8, HNRNPL, TOE1, EWSR1, MRPS18A, GTF2E2, MRPS12, EIF4E, HSCB,
NHLRC2, USP8, MRPL44, VPS28, TTK, IDH3A, FAM32A, GET3, EXOSC1, DIS3, MRPL12, GNB1L, RPL28, MRPL15, TAF7, SLC25A3, GOSR2, NUFIP1, VIRMA, GTF3C4, PLRG1, IFITM2, MRPL19, ISG20L2, GNL3,
LSG1, MRPL55, UTP18, AHCY, MFAP1, TRAPPC5, RTF2, KRTAP5-7, TUBGCP3, CDC73, TICAM2, TIMM29, MRPS34, POT1, TUBGCP6, PPIL2, ATP6V1E1, EIF3M, MLST8, SEC61G, BCLAF1, CCNH, MRPS7, SRP9, MEPCE,
TUBE1, NXF1, DDX1, POP4, RBMXL1, YY1, MRPL45, EP400, HRAS, PPP1R7, CENPT, OR4F4, FAM86B1, PPP1CA, METTL3, RPS5, RPN2, POP1, C9orf78, RPF1, NUP107, PTPMT1, H2BC6, NFYB, AP2M1,
GTF3C1, HGS, GTF3C5, CSTF3, EIF2B5, MIPEP, RBM42, SLBP, RTRAF, CNOT9, UTP11, MRPL9, NOP53, KLC2, ARFRP1, MRPS22, PSMG2, OPA1, NELFA, CTR9, MRPL54, ANAPC5, CENPH, RRP9, INTS14,
GOLGA8K, MRPS16, GLE1, CFDP1, TADA3, MRE11, NPEPPS, RPTOR, RPLP1, AFG3L2, MIS12, TERF1, PFDN5, CCDC6, MRGBP, ZNG1B, SLC2A1, SRP19, MARK2, HAUS4, RPF2, NR2C2AP, COX17, FTSJ3, CDC40,
MED19, ZC3H8, KDM2A, SRSF1, ANKRD20A2P, SFSWAP, TP53RK, DDX11, NME6, VPS45, TUBA1C, NPIPA1, EEFSEC, METAP1, CTC1, KCMF1, PI4KA, TUBGCP5, OSTC, PMVK, SLC25A26, SUCO, TAF10, PRORP, PPP1R15B,
SRCAP, EIF3F, SRF, DDX5, SURF6, USP7, SLC7A5, TADA1, NBPF3, ARGLU1, EEF2KMT, MRPS26, AQP7, PPY, NRF1, PSTK, RCL1, RPP25L, UTP23, VPS41, GBF1, WWTR1, PPP1CB, PPRC1, NOTCH2NLA,
SKP1, CTNNBL1, ALG1L1P, MIOS, ATR, TTF2, BARD1, ISCA2, NSUN4, ING3, PDCD6IP, PSMB7, USF2, MRPL13, ANAPC1, CAP1, ILK, SUGP1, DOLK, TIPIN, NOC2L, RAC1, TAF2, AAMP, PHAX,
CYCS, SRRT, MZT1, UBE2L3, PITRM1, ANKRD36, SNRNP48, COX5B, TAF6L, PABPN1, SPDL1, RPS2, CEP192, TXNL4B, BRCA2, WDR25, CEP152, GPX4, RMI1, UBAP1, POLR3D, SUPT4H1, RPP38, UBA52, TTI2,
STN1, RAD17, DNM1L, EIF1, DDX24, RIOK2, MCM3, MAGOH, FAM25G, YJU2B, JAZF1, H2AC20, EIF4B, PPIL1, MRPL48, DCTN3, STIL, UQCRH, SLC39A10, UBIAD1, HECTD1, NOPCHAP1, CHMP4B, UBE2D3, MCMBP,
CUL2, PNISR, TUFM, TTC4, SMC6, NUP155, URB2, SDAD1, EXOC3, ORC1, CPSF3, RPS21, RBM33, THG1L, USP39, LIMS1, POLG, SRSF10, MYBBP1A, SNAPC4, H2BC14, KAT5, EMC4, SRPRA, BCL2L1,
ATF4, MRPS25, SPRTN, MED20, MRPL2, CDK2, UFL1, GTF2H1, ALYREF, WDR33, METAP2, SART3, XRCC2, CHTF8, ZNF407, MRPL46, SDHD, CCAR1, CDK11A, UQCRC2, TIAL1, CNOT1, NOLC1, RNF4, PRKRIP1,
TRPM7, NCKAP1, HLA-C, HMGB1, ERCC3, SRSF6, MAD2L1, TSLIG3B, FBXW11, SIGLEC14, SEC63, STX18, FLII, ZNF559, CAND1, COX15, GCN1, MYBL2, ADAR, STRIP1, HSP90B1, DPH1, HSPE1-MOB4, MSTO1, TTC1,
RPS7, UQCRFS1, TACC3, GFM1, GLMN, CCT6A, NUP35, TRNP1, RFFL, LARS1, NUP160, TMX2, WDR59, ATP6V1C1, VPS18, GALP, NDE1, UROD, ATRIP, INTS8, DPH6, SP2, UFD1, MED28, AKIRIN2,
DIDO1, TBCE, RBAK-RBAKDN, RAB10, SRFBP1, MED24, PSME1, ZBTB17, VRK1, TADA2B, ATP5MF, MRPL51, ATP5F1D, CUL3, PARS2, CCP110, NDUFS5, HSPA8, DRAP1, MED25, RAC3, NOL11, MST1, TNNT2, RNASEH1,
H3-3A, PSMC1, LSM11, MRPS18B, AATF, RNF40, CYS1, GSTT2B, C1D, NAF1, RUMY2, ZNG1E, MRPL28, VPS35, ORC4, SAP130, WTAP, PPIA, NUMA1, EXOC1, E4F1, TSPYL5, TFB1M, HMGN2, POTEG,
STAT5A, MED10, SEC61B, SEMA3F, TEX10, CYC1, CFL1, CNOT2, MRPS10, STX5, LENG8, MYO1H, YBX1, WDR1, BUB1, TRMT5, POLR1G, TUBD1, RPAP2, COX7C, SSB, RHOQ, VPS54, ACTG1, LCE1C,
NUDT4, NBPF11, SNRNP40, YAE1, TIMM9, GAR1, DAP3, NSMCE2, TUBA1B, TCOF1, TRMT6, ZNF254, XRN1, PRCC, ZNF253, NDC1, PTCD1, GABPA, PRP4K, WDR70, CPAMD8, CENPL, H4C12, GFER, CENPX,
RBX1, DDX28, ZNF816-ZNF321P, RAD51C, ACIN1, ORC5, INTS15, TBC1D3B, ZFC3H1, TKT, RASL10A, RGP1, ICE1, CACNB3, HEMK2, DCTN4, KANSL2, NUP214, ZNF217, PPARGC1B, CTU1, RFC4, CCND1, UBC, SRRM2,
FGF10, RARS1, PNN, RPL36AL, DICER1, RSRC2, GJA3, DDX39B, SDHAF2, PRRC2A, EEF1B2, OR7A17, UBE2S, ARPC4, TAF1A, EXOSC3, ZNF492, NUBP2, CLASRP, DNLZ, AMD1, ARPC2, PDCD5, CHMP1A, ELOF1,
AGAP5, NPM1, BRD2, CTDNEP1, GOLGA6L1, MCL1, UTP25, USP37, EXOC4, KRTAP4-2, SERBP1, PRAMEF6, LAMTOR4, SPDYE1, YJEFN3, OST4, BRCA1, INTS2, CCDC137, ELOC, ASF1B, POU5F1B, EXOC8, VPS72, DOCK6,
PNKP, GTF2H2C, SETD2, COG4, GATB, NBAS, LCMT1, DCTN1, RPL41, KIF18B, RPRD1B, DCPS, SRPRB, MICOS10, UNC50, STX4, DDA1, PPME1, EMC6, AURKAIP1, H2BC15, RABIF, ADAT3, NDUFAF8, TSFM,
AQR, LSM5, HSD17B12, CASC3, TEDC2, STXBP3, PPP2R2A, GTF3C3, MRPL36, BCAS2, SLC4A7, ACTB, RPUSD4, ODR4, SPDYE2, IFITM3, DIMT1, VPS33A, INS, GSDMA, ATXN7L3, ATP6V1H, PRDM10, TEDC1, PDE4DIP,
TRUB2, RNPS1, EPOP, IMPDH2, ACSL3, INTS6, ARHGEF7, PEX14, DPY30, HAMP, SOD2, DDX20, EXOC7, TSC22D2, CRIPTO, USP10, INO80, FIS1, MTERF4, FDX2, RRP36, TUBB8, PPIH, RIF1, ARF1,
KNL1, SAMD4A, RPL29, SAMM50, ACD, COQ2, FNBP4, PYM1, GOLGA6A, PDCD7, IPO5, RNF8, LAMTOR3, SMC5, MTG2, TLK2, DMKN, SLC25A10, MRPL50, SLC35B1, NSMCE4A, BDP1, TEFM, PGLS, EHBP1L1,
CADM4, MFN2, NFATC2IP, PPIE, NASP, VEZT, JTB, NUP98, YPEL5, REXO2, SNRPA, DCLRE1B, JMJD6, CNN2, RHPN1, NPIPB5, ARID2, MYCBP, ATL2, COX6C, TIMCC, COQ4, COG2, DHX36, NDUFAB1,
RHOA, WAPL, TAPT1, ZNF236, DNAJC9, FAM133B, MALSU1, COG1, H3C13, DLG1, NUP54, COX5A, KRT8, CDK12, ESRRA, IMPDH1, TIMM22, ZNF593, PDPK1, H3C2, MRPL22, LINC03124, NARS2, NFIB, GLRX5,
H2AZ1, SGPP1, SKA1, ZNG1C, PRPF18, H2AC8, UBR5, MTRNR2L1, ELAVL1, HSF1, RINT1, RCC1L, PDCL, GAK, ODAD1, NPB, CKAP2L, SUDS3, PIK3R4, TRMT61A, SARNP, FDPS, CEP85, SEC16A, CD2BP2,
DBF4, CCT7, TPRKB, CTPS1, TRA2B, MTG1, FERMT2, ZRANB2, H2AC12, ELOA3BP, PPP2R3C, EXOC5, RPL17-C18orf32, LTBP3, GTPBP10, H2AX, TADA2A, PRPF39, EDC4, COA3, PSMD8, OGFOD1, RNF20, DHODH, DPY19L2,
DPH2, DPH5, CDC26, NUCB1, CRLS1, PEX6, KANSL1, RTF1, LINC02875, MRPS17, KRT10, FKBPL, GON4L, TOR2A, NUDCD3, DNAJB6, RPL30, C16orf86, LAMTOR1, CEP55, NDUFB4, MCRS1, SLMAP, HOXC10, GABPB1,
ARGFX, COA5, EXOC2, C19orf67, HMGA1, ZC3H4, WHAMM, KIF2C, CCNK, TXN2, H3C1, ZNF676, USP6, AGAP6, ITGB7, PHF12, SLC22A25, RANBP2, MAU2, ZW10, KIF20A, CSNK1A1, GTF2H3, ATP6V1D, CDK6,
CPNE7, SLC35B2, FAM162B, TP53BP1, WDR83OS, UQCRC1, KLHL11, USP18, KRTAP10-9, COA7, TFDP1, THAP11, HNRNPUL2, C1QTNF4, MRPL24, NFKBIE, BAP1, GPAT2, MED1, WAC, DYNLL1, ATP6V0D1, TRIT1, SLC35G6, RICTOR,
HMGCR, ESPN, MRPL3, NAA25, BRAT1, OR5K2, STON1-GTF2A1L, MSL1, MRPL47, RGPD2, BTF3L4, RFC1, MRPL23, COX19, MAX, ZNF468, NSD1, FBXL18, 729574, HSPA13, UBXN4, PCSK9, MTRNR2L8, H2BC3, LCN10,
DDX52, ELMO2, TEAD1, MED31, FMO1, POGZ, NEMF, ITGB5, OR1D2, TUBB3, OLFML3, TTF1, TIPRL, DLG5, GMNN, ADRM1, HAPSTR1, NAA30, DHX9, MAPRE1, WBP1L, SINHCAF, BCS1L, CRIPT, PEDS1-UBE2V1,
MRPL40, CCDC106, BRD1, CRAMP1, KAT7, MRPS2, ZBTB7A, FOXD4L6, KRTAP10-1, GGNBP2, ARID1A, TFRC, MED7, PLEKHN1, KRTDAP, RELA, RRAGA, MED21, TVP23C, DNAJC2, NDUFA11, NSL1, SCAP, ARPC3, TRIM49C,
SPTLC1, NDUFA2, YPEL1, TM7SF2, CLK2, PDCD6, H2AC13, TRIR, LRRC37A3, OR2T33, TMSB10, CIZ1, OR1E2, LIN54, CENPC, EIF5B, EMC2, TMEM167A, H3C8, RNF168, IYD, SP1, DPP7, ZNF629, ATXN10,
GTF3C2, ATP23, DPF2, NPM3, ZFP69B, GSC2, LIN52, CS, EDAR, MYADM, ORC3, CERCAM, CTBP2, NDUFS3, PDK2, OR7D4, LPA, TBX21, CYFIP1, RCOR2, WDR88, RRP1, CLSPN, TRAF2, RHEB,
LSM10, KPNA6, GPATCH1, SPATA31A6, FRG2, VPS37C, FBXL12, FDX1, CABP4, CTAGE9, GTF2F1, YTHDC1, RPL13A, DNMT1, AAAS, OR11H1, EPN3, NAGLU, SOX10, OR1J1, OR2M3, PIK3CA, IL36A, PCNT, H2BC10,
AHCYL1, CENPE, TOP1, TNPO1, FUT2, PGPEP1, CACNA1G, ZFR, LSP1, CNP, PRSS50, NUP58, LYRM2, EIF4EBP1, CDC42EP2, CA5A, CLPS
